Organism: Homo sapiens
Source: CM4AI KOLF21J CRISPRi Gene Perturbation Atlas, Harmonizome

Up-regulated genes (230):
ABCA4, ABCA9, ACER1, ACKR5, ADCY7, AFAP1L1, ALDH3A1, ANKRD22, ANXA2R, ARMC6, ASB12, ASB15, ASPHD1, ATL1, ATOH1, ATRNL1, BARHL1, BAZ1A, BEGAIN, BEST3, BNC1, BRWD1, BTNL9, C1orf232, C2orf66,
C8orf48, C9orf152, CAPSL, CARD9, CASP4, CBX3, CCDC60, CCL3L3, CD3E, CD80, CDHR5, CEBPA, CHI3L1, CHKB, CIDEA, CLEC5A, CNTNAP3, COLEC10, COMP, CPB2, CPED1, CRX, CRYBB2, CRYGA, CSF3R,
CST1, CT55, CTSW, DENND5B, DGLUCY, DMP1, DMRTC1B, DNAJC22, DNAJC25, DRAM2, DXO, DYNLRB2, EIF1AX, ENPP2, EPCIP, F2, FAM187B, FBXO44, FGF5, FGF6, FGF7, FGL2, FOLR2, FOXD2, FOXO3B,
FOXP3, FUT5, GALNTL5, GJE1, GOLGA8O, GOLGA8R, GP2, GPT, H2AC19, HDAC1, HELLS, HEPACAM, HES2, HIF1A, HPCA, HSD17B14, IDO2, IFNK, IL11RA, IL5, INSRR, INSYN2A, IQCF1, ITPKA, KCNIP2,
KIAA1755, KLHDC10, KLHDC2, LARS2, LBX2, LCE1C, LDHC, LGALS14, LIN7C, LIPJ, LOC107986837, LOC114841035, LOC124901449, LRR1, LRRC15, LRTM3, LVRN, LY6K, LY6L, MAGED4, MAP3K19, MC5R, METAP2, MGAM2, MSLN,
MYF6, MYOC, N4BP2L2, NAA40, NANOGNB, NBPF10, NCAN, NCR3LG1, NHERF4, NPY2R, NRIP3, NTNG1, NUPR1, OAZ3, OBSL1, OR10A2, OR51L1, OR52P1, OTOP1, OTOP2, P2RX2, P2RY2, PAGE2B, PAX9, PCDHB7,
PCDHGB4, PDILT, PECAM1, PERM1, PIPOX, PLGLB2, PLOD2, PNMA6F, POLR2F, POSTN, POU3F3, PPM1G, PPP1R27, PPP3R2, PPP5C, PRDM13, PRM1, PTGER4, PTX3, PYROXD1, RAP2C, RASAL3, RBM25, REV1, RGS9,
RNF112, RPL7A, SAMD11, SCGB1A1, SEPTIN1, SLC17A8, SLC23A2, SLC26A4, SLC27A3, SLC5A12, SMYD1, SOX14, SOX15, ST8SIA3, STEAP1B, STMN4, SYTL4, TDP1, TFAP2A, THBD, TIFA, TLR10, TMEM270, TMIGD2, TMPRSS11F,
TMPRSS12, TNFSF18, TNS3, TRIM15, TRIM77, TSPAN32, TTC16, TTLL11, TUBAL3, TUBB, UBTF, UGT2B17, UNC45B, USH1G, VOPP1, WFDC9, WIPF2, YES1, YPEL3, YRDC, ZCCHC12, ZFTA, ZNF398, ZNF492, ZNF648,
ZNF763, ZNF827, ZNF831, ZNFX1, ZNG1B

Silenced gene: TMEM181
